LRP11
Homo sapiens, CM4AI KOLF21J CRISPRi Gene Perturbation Atlas, Harmonizome

Up-regulated genes (194):
ABCB11, ADCY2, ADH1A, ADM5, AIRE, ALDH1A1, AMER2, ANKRD9, APOB, ARHGDIB, ARHGDIG, ATXN7L2, AXDND1, BIN2, BTC, BTNL2, C12orf71, C20orf202, C7orf57, CA13, CBY2, CCDC175, CCDC191, CCDC68, CD177,
CD1C, CDC20B, CDHR4, CEBPB, CEP19, CHRNA1, CHRNB2, CIDEA, CLEC4G, CNTN6, COG8, CORO6, COX7A2L, CPXM2, CTXND1, CYP2E1, CYP2J2, DAND5, DCT, DERPC, DHTKD1, DLX1, DOK2, DRD5, DUSP29,
ECM1, EDN3, ELOVL4, EPHB3, EQTN, ERFL, FADS6, FBLN1, FBXL7, FOXG1, FOXJ2, GBX2, GIMAP4, GJD2, GK, GNG8, GOLGA8K, GPR150, GPR20, GPR22, GRHL3, GRIA3, GXYLT2, H2BK1, HAVCR1,
IGFBP7, IL32, IQCJ, IRF8, IRX3, KASH5, KCNA7, KCNIP3, KCNK15, KCNV1, KLK4, LBHD2, LRRD1, LRRTM2, LTBP2, MAD1L1, MAGIX, MANSC4, MAPK8IP2, MBD3L3, MDFIC2, MEIG1, MESP1, MMP10, MMP20,
MOV10L1, MRGPRX3, MRLN, MRPL53, MS4A13, MS4A4A, MSMP, MT1M, MX2, MYBPC3, MYOT, NGEF, NKX6-2, NPEPPS, NPFF, NR0B1, NR1I2, NRROS, OR10AG1, OR2A5, OR3A1, OR6F1, OTP, P2RY6, PADI1,
PCDHA3, PCDHGA12, PCDHGB4, PDE6A, PDE7B, PFN4, PLB1, PNMA6F, POU4F1, POU6F1, PRICKLE4, PROZ, PRRT1B, RAB11FIP3, RAB7B, RBP4, REELD1, RFTN2, RGS11, RIBC1, RNF113B, RPH3A, RTBDN, SAA2, SAG,
SERINC1, SERPINB1, SGPP2, SIGLECL1, SLC18A3, SLC22A25, SLC22A9, SLC34A2, SLC43A1, SLITRK6, SMCP, SMIM31, SPATA31A6, SPEF1, TEX101, TEX46, THSD1, TIMM23, TLR2, TMEM45B, TMPPE, TMPRSS11B, TMSB15C, TOX4, TPH1,
TRAPPC2B, TRIM68, TRPC6, UGT1A8, ULBP3, USP17L7, USP26, VAV2, WASHC3, WDR53, XCL2, XPO5, ZBTB16, ZFYVE28, ZNF114, ZNF257, ZNF35, ZNF497, ZSCAN4
